# homochlorcyclizine-7295

Organism: Homo sapiens
Source: Harmonizome dataset CMAP Signatures of Differentially Expressed Genes for Small Molecules
Set type: small molecule perturbation
Association: gene-small molecule associations by differential expression of gene following small molecule perturbation
Measurement: gene expression by microarray

Increased expression (100):
- DDIT3 (DNA damage inducible transcript 3)
- NR3C2 (nuclear receptor subfamily 3 group C member 2)
- ZHX2 (zinc fingers and homeoboxes 2)
- GADD45B (growth arrest and DNA damage inducible beta)
- PDIA4 (protein disulfide isomerase family A member 4)
- CCN1 (cellular communication network factor 1)
- C1orf116 (chromosome 1 open reading frame 116)
- NFKBIL1 (NFKB inhibitor like 1)
- EPPK1 (epiplakin 1)
- CLCN5 (Cl-/H+ antiporter 5)
- PIK3CB (phosphatidylinositol-4,5-bisphosphate 3-kinase catalytic subunit beta)
- CASP8 (caspase 8)
- PLCH1 (phospholipase C eta 1)
- SLC7A11 (solute carrier family 7 member 11)
- FST (follistatin)
- KLHL24 (kelch like family member 24)
- GPR107 (G protein-coupled receptor 107)
- EGFR (epidermal growth factor receptor)
- SERPINB2 (serpin family B member 2)
- SDF2L1 (stromal cell derived factor 2 like 1)
- ZNF571 (zinc finger protein 571)
- APBB3 (amyloid beta precursor protein binding family B member 3)
- IL6 (interleukin 6)
- KDM6A (lysine demethylase 6A)
- FAS (Fas cell surface death receptor)
- MAPK14 (mitogen-activated protein kinase 14)
- DIPK1A (divergent protein kinase domain 1A)
- HDAC9 (histone deacetylase 9)
- ICAM1 (intercellular adhesion molecule 1)
- SAMD4A (sterile alpha motif domain containing 4A)
- AMIGO2 (adhesion molecule with Ig like domain 2)
- MANF (mesencephalic astrocyte derived neurotrophic factor)
- FOXO1 (forkhead box O1)
- PAWR (pro-apoptotic WT1 regulator)
- SQSTM1 (sequestosome 1)
- TMCC1 (transmembrane and coiled-coil domain family 1)
- GPR176 (G protein-coupled receptor 176)
- SKIL (SKI like proto-oncogene)
- ZSCAN2 (zinc finger and SCAN domain containing 2)
- DNAJC6 (DnaJ heat shock protein family (Hsp40) member C6)
- CXCL2 (C-X-C motif chemokine ligand 2)
- GPRC5B (G protein-coupled receptor class C group 5 member B)
- NINJ1 (ninjurin 1)
- GABARAPL1 (GABA type A receptor associated protein like 1)
- IL24 (interleukin 24)
- CCT6B (chaperonin containing TCP1 subunit 6B)
- SLC4A7 (solute carrier family 4 member 7)
- PRKAR2A (protein kinase cAMP-dependent type II regulatory subunit alpha)
- GIT2 (GIT ArfGAP 2)
- HDLBP (high density lipoprotein binding protein)
- ARMC9 (armadillo repeat containing 9)
- RRN3P1 (RRN3 pseudogene 1)
- NMT2 (N-myristoyltransferase 2)
- TMF1 (TATA element modulatory factor 1)
- QKI (QKI, KH domain containing RNA binding)
- MFHAS1 (multifunctional ROCO family signaling regulator 1)
- PBXIP1 (PBX homeobox interacting protein 1)
- SERPINE1 (serpin family E member 1)
- TTC28 (tetratricopeptide repeat domain 28)
- DNAJC3 (DnaJ heat shock protein family (Hsp40) member C3)
- DGCR11 (DiGeorge syndrome critical region gene 11)
- ASNS (asparagine synthetase (glutamine-hydrolyzing))
- CXCL8 (C-X-C motif chemokine ligand 8)
- TNFAIP3 (TNF alpha induced protein 3)
- WDR25 (WD repeat domain 25)
- MYL4 (myosin light chain 4)
- HERPUD1 (homocysteine inducible ER protein with ubiquitin like domain 1)
- PTPRF (protein tyrosine phosphatase receptor type F)
- RRP12 (ribosomal RNA processing 12 homolog)
- INSIG1 (insulin induced gene 1)
- ATF6B (activating transcription factor 6 beta)
- NFKB2 (nuclear factor kappa B subunit 2)
- TMEM50B (transmembrane protein 50B)
- TTLL7 (tubulin tyrosine ligase like 7)
- RGS4 (regulator of G protein signaling 4)
- ADRB2 (adrenoceptor beta 2)
- SLC35D2 (solute carrier family 35 member D2)
- ATF3 (activating transcription factor 3)
- LSM4 (LSM4 homolog, U6 small nuclear RNA and mRNA degradation associated)
- BIRC3 (baculoviral IAP repeat containing 3)
- MFAP3 (microfibril associated protein 3)
- FNDC3A (fibronectin type III domain containing 3A)
- HSP90B1 (heat shock protein 90 beta family member 1)
- FGF5 (fibroblast growth factor 5)
- RAB3B (RAB3B, member RAS oncogene family)
- ENTPD7 (ectonucleoside triphosphate diphosphohydrolase 7)
- GK (glycerol kinase)
- INPP4A (inositol polyphosphate-4-phosphatase type I A)
- GALK2 (galactokinase 2)
- HSPA5 (heat shock protein family A (Hsp70) member 5)
- TMEM63A (transmembrane protein 63A)
- SOCS2 (suppressor of cytokine signaling 2)
- PRORP (protein only RNase P catalytic subunit)
- TRIB3 (tribbles pseudokinase 3)
- NID2 (nidogen 2)
- DENND3 (DENN domain containing 3)
- RBMS2 (RNA binding motif single stranded interacting protein 2)
- NUPR1 (nuclear protein 1, transcriptional regulator)
- TGFB2 (transforming growth factor beta 2)
- MET (MET proto-oncogene, receptor tyrosine kinase)

Decreased expression (97):
- AKR1B1 (aldo-keto reductase family 1 member B)
- ALPK1 (alpha kinase 1)
- ARHGEF1 (Rho guanine nucleotide exchange factor 1)
- ATF7IP2 (activating transcription factor 7 interacting protein 2)
- ATP7B (ATPase copper transporting beta)
- B3GNT3 (UDP-GlcNAc:betaGal beta-1,3-N-acetylglucosaminyltransferase 3)
- BCL11B (BCL11 transcription factor B)
- BEX1 (brain expressed X-linked 1)
- BTBD2 (BTB domain containing 2)
- BTBD7 (BTB domain containing 7)
- C1QTNF1 (C1q and TNF related 1)
- C5 (complement C5)
- C6orf47 (chromosome 6 open reading frame 47)
- CBX8 (chromobox 8)
- CCDC88C (coiled-coil and HOOK domain protein 88C)
- CCP110 (centriolar coiled-coil protein 110)
- CDON (cell adhesion associated, oncogene regulated)
- CLPB (ClpB family mitochondrial disaggregase)
- CLUHP3 (CLUH pseudogene 3)
- CNNM4 (cyclin and CBS domain divalent metal cation transport mediator 4)
- COQ6 (coenzyme Q6, monooxygenase)
- CYP17A1 (cytochrome P450 family 17 subfamily A member 1)
- DDX31 (DEAD-box helicase 31)
- DHRS11 (dehydrogenase/reductase 11)
- DLK1 (delta like non-canonical Notch ligand 1)
- DNAL4 (dynein axonemal light chain 4)
- EEIG1 (estrogen-induced osteoclastogenesis regulator 1)
- EPN3 (epsin 3)
- FAM131B (family with sequence similarity 131 member B)
- FAM222B (family with sequence similarity 222 member B)
- FANCE (FA complementation group E)
- FHOD1 (formin homology 2 domain containing 1)
- FHOD3 (formin homology 2 domain containing 3)
- FLRT3 (fibronectin leucine rich transmembrane protein 3)
- FPGS (folylpolyglutamate synthase)
- GPATCH2L (G-patch domain containing 2 like)
- GYS1 (glycogen synthase 1)
- HAS2 (hyaluronan synthase 2)
- HCLS1 (hematopoietic cell-specific Lyn substrate 1)
- HSD3B2 (hydroxy-delta-5-steroid dehydrogenase, 3 beta- and steroid delta-isomerase 2)
- HYMAI (hydatidiform mole associated and imprinted)
- IGFLR1 (IGF like family receptor 1)
- IMPACT (impact RWD domain protein)
- KCNN4 (potassium calcium-activated channel subfamily N member 4)
- KRT4 (keratin 4)
- LIMS2 (LIM zinc finger domain containing 2)
- LYL1 (LYL1 basic helix-loop-helix family member)
- MVP (major vault protein)
- MXD3 (MAX dimerization protein 3)
- MXRA8 (matrix remodeling associated 8)
- MYL5 (myosin light chain 5)
- NABP2 (nucleic acid binding protein 2)
- NECAB3 (N-terminal EF-hand calcium binding protein 3)
- NEIL3 (nei like DNA glycosylase 3)
- NLRX1 (NLR family member X1)
- NMB (neuromedin B)
- NME3 (NME/NM23 nucleoside diphosphate kinase 3)
- NXPE3 (neurexophilin and PC-esterase domain family member 3)
- ONECUT2 (one cut homeobox 2)
- PALMD (palmdelphin)
- PAQR4 (progestin and adipoQ receptor family member 4)
- PCBP4 (poly(rC) binding protein 4)
- PDK1 (pyruvate dehydrogenase kinase 1)
- PEG3 (paternally expressed 3)
- PEX26 (peroxisomal biogenesis factor 26)
- PHKG2 (phosphorylase kinase catalytic subunit gamma 2)
- PIM2 (Pim-2 proto-oncogene, serine/threonine kinase)
- PRR14L (proline rich 14 like)
- PSKH1 (protein serine kinase H1)
- PTCD2 (pentatricopeptide repeat domain 2)
- RAB20 (RAB20, member RAS oncogene family)
- RAB23 (RAB23, member RAS oncogene family)
- RNF19A (ring finger protein 19A, RBR E3 ubiquitin protein ligase)
- RPAP2 (RNA polymerase II associated protein 2)
- RPL13P5 (ribosomal protein L13 pseudogene 5)
- SCAI (suppressor of cancer cell invasion)
- SETBP1 (SET binding protein 1)
- SH3GLB2 (SH3 domain containing GRB2 like, endophilin B2)
- SH3TC2 (SH3 domain and tetratricopeptide repeats 2)
- SLC22A4 (solute carrier family 22 member 4)
- SLC25A10 (solute carrier family 25 member 10)
- SLC2A8 (solute carrier family 2 member 8)
- SLC39A1 (solute carrier family 39 member 1)
- SLC4A2 (solute carrier family 4 member 2)
- SMA4
- SPTLC3 (serine palmitoyltransferase long chain base subunit 3)
- STAR (steroidogenic acute regulatory protein)
- SUN2 (Sad1 and UNC84 domain containing 2)
- TAF15 (TATA-box binding protein associated factor 15)
- TNS2 (tensin 2)
- TTC31 (tetratricopeptide repeat domain 31)
- UBTD1 (ubiquitin domain containing 1)
- URM1 (ubiquitin related modifier 1)
- XYLT2 (xylosyltransferase 2)
- ZNF358 (zinc finger protein 358)
- ZNF580 (zinc finger protein 580)
- ZNF701 (zinc finger protein 701)
